Organism: Mus musculus
Source: Enrichr library SysMyo Muscle Gene Sets
Set type: genes differentially expressed in disease samples or models against controls
Resource: http://sys-myo.rhcloud.com/

Down-regulated or lower (198):
1110002E22Rik Aamdc Abhd1 Ablim3 Acaa2 Acadl Acsl6 Acta1 Actc1 Adss1 AI464131 Aif1l Alox5 Ankrd1 Ankrd10 Apobec2 Arl6ip5 Art1 Asb14 Atp1a2 Atp1b1 Atp2a1 Atp2a2 Baiap2l1 BC051019
Bin1 Bmp4 Bmper C1qtnf3 Cacna1s Cacng1 Cap2 Casq1 Casq2 Cavin2 Cavin4 Ccdc141 Cd200 Cdkn1a Celf2 Cfh Cfl2 Chrnb1 Chrng Cilp Ckm Clcn5 Clec2d Cmbl Col4a2
Col8a1 Cox8b Cp Cryab Csrp3 Ctla2a Ctxn3 Cystm1 Dapk2 Depp1 Dhcr7 Dhrs7c Dipk2a Dlgap4 DUSP13 Dusp3 E2f2 Ebp Eda2r Egln3 Ehd4 Eno3 Fgf21 Fgfrl1 Filip1
Gdf5 Gprc5c Grtp1 Gyg1 Hephl1 Hes6 Hjv Hrc Hspb2 Hspb3 Hspb7 Iffo1 Igf1 Itga7 Itgb1bp2 Jsrp1 Kcnq4 Klf5 Klhl30 Klhl41 Krt19 Lincmd1 Lmo7 Lmod3 Lrrc39
Lrrn1 Mamdc2 Map1lc3a Mb Mef2c Mgam Mgp Misp3 Mrln Msln Mustn1 Mybph Myh1 Myh3 Myh4 Myh8 Myl4 Mylpf Mymk Mymx Myog Myom2 Myom3 Neb Nefl
Nes Otog Pacsin3 Pdlim3 Pea15a Pfkm Pgam2 Pgm5 Pkia Plaat3 Ccn3 Pmaip1 Popdc1 Popdc3 Prkag3 Pstpip1 Ptgis Pvalb Pygm Rap1gap2 Rassf7 Rbm24 Rbm38 Ryr1 Sap30
Cd36 Scrib Scx Serpinb1a Serpinb7 Serpinb9g Sertad4 Sgcg Sh3bgr Slc40a1 Smim5 Smpx Sox11 Srl Stac3 Stard10 Stk17b Styxl2 Svbp Sync Synpo2l Tbx15 Tceal7 Tead4 Tecrl
Tm6sf1 Tmem158 Tmem182 Tmem38a Tmem38b Tnnc1 Tnnc2 Tnni1 Tnni2 Tnnt1 Tnnt2 Tnnt3 Trdn Trim13 Trim54 Trim63 Tspan13 Tspan32 Ttn Tuba4a Tubb6 Txlnb Unc45b

Gene set: MGS1064 Murine C2C12 myotube OverExp miR378 6d diff BMP2 induction osteogenic diff v WT GSE51883
Study: GSE51883
